# BRD-A25170757_1-(4,5-bis(benzyloxy)-2-fluorophenyl)-2-(methylamino)ethanol KLK-33_VCAP_24.0_h_10.0_um

Organism: Homo sapiens
Source: Harmonizome dataset LINCS L1000 CMAP Signatures of Differentially Expressed Genes for Small Molecules
Set type: small molecule perturbation
Association: gene-small molecule associations by differential expression of gene following small molecule perturbation
Measurement: gene expression by L1000 assay

Increased expression (17):
- EBP (EBP cholestenol delta-isomerase)
- PFN2 (profilin 2)
- FDFT1 (farnesyl-diphosphate farnesyltransferase 1)
- RAP1GAP (RAP1 GTPase activating protein)
- BPIFA1 (BPI fold containing family A member 1)
- INSIG1 (insulin induced gene 1)
- CEACAM6 (CEA cell adhesion molecule 6)
- ELOVL6 (ELOVL fatty acid elongase 6)
- CEP15 (centrosomal protein 15)
- GADD45B (growth arrest and DNA damage inducible beta)
- MAPKAPK5 (MAPK activated protein kinase 5)
- 1060P11.3
- MXI1 (MAX interactor 1, dimerization protein)
- THBS2 (thrombospondin 2)
- ASPN (asporin)
- RAP2A (RAP2A, member of RAS oncogene family)
- LDLR (low density lipoprotein receptor)

Decreased expression (23):
- ALOX5AP (arachidonate 5-lipoxygenase activating protein)
- ASRGL1 (asparaginase and isoaspartyl peptidase 1)
- C1QA (complement C1q A chain)
- C1S (complement C1s)
- CA2 (carbonic anhydrase 2)
- CD69 (CD69 molecule)
- CDK1 (cyclin dependent kinase 1)
- CLU (clusterin)
- CXCL13 (C-X-C motif chemokine ligand 13)
- FABP5 (fatty acid binding protein 5)
- G0S2 (G0/G1 switch 2)
- ITGA6 (integrin subunit alpha 6)
- LITAF (lipopolysaccharide induced TNF factor)
- LYZ (lysozyme)
- MAP7 (microtubule associated protein 7)
- MEOX2 (mesenchyme homeobox 2)
- PLK2 (polo like kinase 2)
- PTGDS (prostaglandin D2 synthase)
- RGS13 (regulator of G protein signaling 13)
- SPARCL1 (SPARC like 1)
- TMEM176B (transmembrane protein 176B)
- TSPAN4 (tetraspanin 4)
- TYMS (thymidylate synthetase)
